Genes Common In Microglia And Astrocytes PMID24316888
Mus musculus, Enrichr library HDSigDB Mouse 2021

Study: PMID:24316888
Set type: gene signatures collected for Huntington's disease research
Resource: https://www.hdinhd.org/

Genes (28):
- Sall3 (spalt like transcription factor 3)
- Eya4 (EYA transcriptional coactivator and phosphatase 4)
- Cables1 (CDK5 and Abl enzyme substrate 1)
- Slc1a3 (solute carrier family 1 (glial high affinity glutamate transporter), member 3)
- Tmem100 (transmembrane protein 100)
- Npl (N-acetylneuraminate pyruvate lyase)
- Chst7 (carbohydrate sulfotransferase 7)
- Arhgap12 (Rho GTPase activating protein 12)
- Tspan7 (tetraspanin 7)
- Cst3 (cystatin C)
- Arhgap5 (Rho GTPase activating protein 5)
- Lrrc8a (leucine rich repeat containing 8A VRAC subunit A)
- Trim47 (tripartite motif-containing 47)
- Itgb5 (integrin beta 5)
- Tmem144 (transmembrane protein 144)
- Abca1 (ATP-binding cassette, sub-family A member 1)
- Etv5 (ets variant 5)
- Adgrg1 (adhesion G protein-coupled receptor G1)
- Mertk (MER proto-oncogene tyrosine kinase)
- Il18 (interleukin 18)
- Pmp22 (peripheral myelin protein 22)
- Tlr3 (toll-like receptor 3)
- Jam2 (junction adhesion molecule 2)
- Itga6 (integrin alpha 6)
- Rnf180 (ring finger protein 180)
- Fads1 (fatty acid desaturase 1)
- Sall1 (spalt like transcription factor 1)
- Spire1 (spire type actin nucleation factor 1)
